AD-10-TH32_0.1uM
Homo sapiens, Harmonizome dataset NIBR DRUG-seq U2OS MoA Box Gene Expression Profiles

Dose=0.1uM, (R)-5-(6-cyclohexyl-1-(hydroxyamino)-1-oxohexan-3-yl)-1,2,4-oxadiazole-3-carboxamide, Inhibitor of the BMP1/TLL1/TLL2 family of Proteases targeting BMP1 (Novartis, 9818682)

Link: https://pubchem.ncbi.nlm.nih.gov/compound/9818682
Set type: drug perturbation
Association: gene-drug perturbation associations by differential expression of gene following drug perturbation
Measurement: gene expression by RNA-seq

Increased expression (10):
MCM4, RPLP2, RHOG, RPL41, UBA52, RPL15, PSMB3, RPL31, FAU, MRPL13

Decreased expression (3):
- KPNB1 (karyopherin subunit beta 1)
- PPM1G (protein phosphatase, Mg2+/Mn2+ dependent 1G)
- VPS72 (vacuolar protein sorting 72 homolog)
